# LJP006 PC3 24H-GSK-1059615-3.33

Organism: Homo sapiens
Source: Enrichr library LINCS L1000 Chem Pert
Set type: genes differentially expressed after treatment with a drug or compound
Resource: https://clue.io/

Up-regulated or higher (55):
GPX3, PERP, COL4A2, ZNF91, IGFBP4, ID4, XYLT1, MEF2C, THBS4, IL2RB, ITM2A, PLA2G2A, NID2, ZNF117, WT1, SPON2, NPTX2, IGF1, SELENOP, STAB1, APOD, CDKN2A, SFRP4, PLPP1, TXNIP,
KRT23, TFAP2A, MAN1A1, NEAT1, SCGB2A2, TSPAN13, ST6GALNAC2, FHL1, MPPED2, AKAP9, PRSS23, SERPINF1, IFITM1, GSN, PRKCH, SPARCL1, SNCA, GOLGA8H, CDK5RAP3, NOTCH2NLA, HDAC6, GPR37, PDGFRL, TRAC, HPGD,
ATP6V1D, CD59, STK10, SLC2A10, LGALS3

Down-regulated or lower (16):
- ID1 (inhibitor of DNA binding 1)
- CSTA (cystatin A)
- CA2 (carbonic anhydrase 2)
- HAT1 (histone acetyltransferase 1)
- DKK1 (dickkopf Wnt signaling pathway inhibitor 1)
- TFRC (transferrin receptor)
- MMP12 (matrix metallopeptidase 12)
- MLLT11 (MLLT11 transcription factor 7 cofactor)
- CDC25A (cell division cycle 25A)
- HSPH1 (heat shock protein family H (Hsp110) member 1)
- P4HA1 (prolyl 4-hydroxylase subunit alpha 1)
- CDC6 (cell division cycle 6)
- OAT (ornithine aminotransferase)
- TFDP1 (transcription factor Dp-1)
- WIF1 (Wnt inhibitory factor 1)
- SORD (sorbitol dehydrogenase)
